# Fedratinib (hydrochloride hydrate)_RKO

Organism: Homo sapiens
Source: Harmonizome dataset Tahoe Therapeutics Tahoe 100M Perturbation Atlas
Set type: drug perturbation
Association: gene-drug perturbation associations by differential expression of gene following drug perturbation
Measurement: gene expression by RNA-seq

Fedratinib (hydrochloride hydrate) perturbation in RKO cell line (Tahoe Therapeutics)

Increased expression (100):
ACTG1, PABPC1, ITGB1, LAMB3, UBR5, HSPA5, NUP58, HSP90B1, RAD21, HSP90AB1, OGA, JMJD1C, IGF2BP2, KDM3A, ELL2, RLF, PSME4, UBA6, KMT2C, PPP2R2A, BHLHE40, KMT2E, USP3, ZNF292, PTK2,
ADAM9, ERO1A, TXNRD1, ZFAND3, SET, HNRNPA1, ATP13A3, CANX, TPD52, RBM39, RASA2, KDM2A, P4HA1, USP9X, CALU, YTHDC1, ETS1, NIPBL, RNMT, MKLN1, GOLGA4, RB1CC1, NPM1, RTN4, NCKAP1,
GARS1, NFAT5, WDR45B, BTAF1, MAP2K1, PRRC2C, SBF2, SPTAN1, PCBP2, ZEB1, STC1, MCTP1, PRKRIP1, CCNL1, BIRC6, WAC, EEF1A1, PPP1R15A, PICALM, RNF19A, TSC22D2, SPAG9, CHD1, FOXJ3, ANXA5,
PPFIA1, CKAP5, TNFRSF10D, MYL6, ZNF654, EIF4B, FOXO3, TM9SF3, UBXN7, MAP4K5, ARFGEF3, ARL6IP1, UBR4, HSPA9, RBM33, ADAM17, CNOT4, PUM2, CNOT2, KDM6A, HMGB2, RNF145, EPB41L2, CRY1, DSCAM

Decreased expression (100):
- ZNF438 (zinc finger protein 438)
- SEMA3A (semaphorin 3A)
- MT2A (metallothionein 2A)
- HMGA2 (high mobility group AT-hook 2)
- ARHGAP22 (Rho GTPase activating protein 22)
- FRMD6 (FERM domain containing 6)
- IMMP2L (inner mitochondrial membrane peptidase subunit 2)
- DLC1 (DLC1 Rho GTPase activating protein)
- HSP90AA1 (heat shock protein 90 alpha family class A member 1)
- IFI16 (interferon gamma inducible protein 16)
- FLNB (filamin B)
- BNC2 (basonuclin zinc finger protein 2)
- TMSB10 (thymosin beta 10)
- NABP1 (nucleic acid binding protein 1)
- SLC38A2 (solute carrier family 38 member 2)
- RAD51B (RAD51 paralog B)
- SP100 (SP100 nuclear body protein)
- MTAP (methylthioadenosine phosphorylase)
- ADAMTS6 (ADAM metallopeptidase with thrombospondin type 1 motif 6)
- RPL9 (ribosomal protein L9)
- TPT1 (tumor protein, translationally-controlled 1)
- STAT1 (signal transducer and activator of transcription 1)
- GAPDH (glyceraldehyde-3-phosphate dehydrogenase)
- RPS6 (ribosomal protein S6)
- RPL35A (ribosomal protein L35a)
- RPS24 (ribosomal protein S24)
- SUPT3H (SPT3 homolog, SAGA and STAGA complex component)
- RPLP1 (ribosomal protein lateral stalk subunit P1)
- FTL (ferritin light chain)
- NAV3 (neuron navigator 3)
- FHIT (fragile histidine triad diadenosine triphosphatase)
- RPS8 (ribosomal protein S8)
- MAPKAP1 (MAPK associated protein 1)
- ZBTB20 (zinc finger and BTB domain containing 20)
- RPL12 (ribosomal protein L12)
- EIF4G3 (eukaryotic translation initiation factor 4 gamma 3)
- RPL31 (ribosomal protein L31)
- EFNB2 (ephrin B2)
- IFI6 (interferon alpha inducible protein 6)
- EXOC4 (exocyst complex component 4)
- PBX3 (PBX homeobox 3)
- RIGI (RNA sensor RIG-I)
- TM4SF1 (transmembrane 4 L six family member 1)
- TCF12 (transcription factor 12)
- RPS21 (ribosomal protein S21)
- PITPNC1 (phosphatidylinositol transfer protein cytoplasmic 1)
- MMAB (metabolism of cobalamin associated B)
- HMGA1 (high mobility group AT-hook 1)
- PHC2 (polyhomeotic homolog 2)
- WNT2B (Wnt family member 2B)
- RPL11 (ribosomal protein L11)
- RPS23 (ribosomal protein S23)
- CAST (calpastatin)
- SPIDR (scaffold protein involved in DNA repair)
- ALCAM (activated leukocyte cell adhesion molecule)
- SAMD12 (sterile alpha motif domain containing 12)
- RPS15 (ribosomal protein S15)
- RPS19 (ribosomal protein S19)
- EIF2AK2 (eukaryotic translation initiation factor 2 alpha kinase 2)
- RPS29 (ribosomal protein S29)
- PHF14 (PHD finger protein 14)
- CUX1 (cut like homeobox 1)
- FRMD4A (FERM domain containing 4A)
- PLSCR1 (phospholipid scramblase 1)
- RPL7A (ribosomal protein L7a)
- SIPA1L1 (signal induced proliferation associated 1 like 1)
- RPLP2 (ribosomal protein lateral stalk subunit P2)
- ASPH (aspartate beta-hydroxylase)
- RPL37A (ribosomal protein L37a)
- TUBB4B (tubulin beta 4B class IVb)
- PARP14 (poly(ADP-ribose) polymerase family member 14)
- MX1 (MX dynamin like GTPase 1)
- GPHN (gephyrin)
- MTHFD1L (methylenetetrahydrofolate dehydrogenase (NADP+ dependent) 1 like)
- WWOX (WW domain containing oxidoreductase)
- RASAL2 (RAS protein activator like 2)
- RAB3IP (RAB3A interacting protein)
- PTPRG (protein tyrosine phosphatase receptor type G)
- RPS17 (ribosomal protein S17)
- RPS25 (ribosomal protein S25)
- RPS13 (ribosomal protein S13)
- ISG15 (ISG15 ubiquitin like modifier)
- PCNX4 (pecanex 4)
- LRBA (LPS responsive beige-like anchor protein)
- NOP56 (NOP56 ribonucleoprotein)
- KRR1 (KRR1 small subunit processome component)
- RPL34 (ribosomal protein L34)
- GFPT2 (glutamine--fructose-6-phosphate transaminase 2)
- ANTXR2 (ANTXR cell adhesion molecule 2)
- GALNT18 (polypeptide N-acetylgalactosaminyltransferase 18)
- UGGT2 (UDP-glucose glycoprotein glucosyltransferase 2)
- LRMDA (leucine rich melanocyte differentiation associated)
- ANK2 (ankyrin 2)
- RPL30 (ribosomal protein L30)
- CMSS1 (cms1 ribosomal small subunit homolog)
- PFN1 (profilin 1)
- RPS27A (ribosomal protein S27a)
- EGR1 (early growth response 1)
- MX2 (MX dynamin like GTPase 2)
- IQCJ-SCHIP1 (IQCJ-SCHIP1 readthrough)
